Gene list: CRCGN015_HEPG2_48H:N03
Species: Homo sapiens
Database: Harmonizome dataset Carcinogenome Chemical Perturbation Carcinogenicity Signatures
Description: propyleneimine 11.64 um perturbation at 48 h in HEPG2 (Carcinogenome)
Set type: small molecule perturbation
Association: gene-small molecule perturbation associations by differential expression of gene following small molecule perturbation
Measurement: gene expression by L1000 assay

Increased expression (12):
- PRKCH (protein kinase C eta)
- P4HTM (prolyl 4-hydroxylase, transmembrane)
- FZD7 (frizzled class receptor 7)
- DENND2D (DENN domain containing 2D)
- SYNE2 (spectrin repeat containing nuclear envelope protein 2)
- APEH (acylaminoacyl-peptide hydrolase)
- TATDN2 (TatD DNase domain containing 2)
- TSPAN13 (tetraspanin 13)
- PIGB (phosphatidylinositol glycan anchor biosynthesis class B)
- NELL2 (neural EGFL like 2)
- LIPG (lipase G, endothelial type)
- AMDHD2 (amidohydrolase domain containing 2)

Decreased expression (36):
- S100P (S100 calcium binding protein P)
- ALDH1A1 (aldehyde dehydrogenase 1 family member A1)
- ENOPH1 (enolase-phosphatase 1)
- COPS4 (COP9 signalosome subunit 4)
- RALB (RAS like proto-oncogene B)
- NCK1 (NCK adaptor protein 1)
- VDAC1 (voltage dependent anion channel 1)
- INF2 (inverted formin 2)
- NME1 (NME/NM23 nucleoside diphosphate kinase 1)
- ALDH7A1 (aldehyde dehydrogenase 7 family member A1)
- CXADR (CXADR cell adhesion molecule)
- TWIST1 (twist family bHLH transcription factor 1)
- STAT5A (signal transducer and activator of transcription 5A)
- HSD17B10 (hydroxysteroid 17-beta dehydrogenase 10)
- GFER (growth factor, augmenter of liver regeneration)
- NPIPA6 (nuclear pore complex interacting protein family, member A6)
- DCTD (dCMP deaminase)
- PDCL3 (phosducin like 3)
- SLAMF1 (signaling lymphocytic activation molecule family member 1)
- SIRT2 (sirtuin 2)
- LAMTOR3 (late endosomal/lysosomal adaptor, MAPK and MTOR activator 3)
- ABCA4 (ATP binding cassette subfamily A member 4)
- TIMM9 (translocase of inner mitochondrial membrane 9)
- PADI1 (peptidyl arginine deiminase 1)
- OR1D2 (olfactory receptor family 1 subfamily D member 2)
- ARHGEF40 (Rho guanine nucleotide exchange factor 40)
- TMSB4Y (thymosin beta 4 Y-linked)
- DMAP1 (DNA methyltransferase 1 associated protein 1)
- GCNT3 (glucosaminyl (N-acetyl) transferase 3, mucin type)
- SEC31A (SEC31 homolog A, COPII component)
- KLHL25 (kelch like family member 25)
- HNRNPDL (heterogeneous nuclear ribonucleoprotein D like)
- INKA2 (inka box actin regulator 2)
- KLK1 (kallikrein 1)
- IQCB1 (IQ motif containing B1)
- DNAJA2 (DnaJ heat shock protein family (Hsp40) member A2)
